# BRD-K12502280_TG-101348_PC3_24_h_1.11_um

Organism: Homo sapiens
Source: Harmonizome dataset LINCS L1000 CMAP Signatures of Differentially Expressed Genes for Small Molecules
Set type: small molecule perturbation
Association: gene-small molecule associations by differential expression of gene following small molecule perturbation
Measurement: gene expression by L1000 assay

Increased expression (31):
- MAMLD1 (mastermind like domain containing 1)
- IFITM1 (interferon induced transmembrane protein 1)
- PIP4K2A (phosphatidylinositol-5-phosphate 4-kinase type 2 alpha)
- BASP1 (brain abundant membrane attached signal protein 1)
- DNAJC6 (DnaJ heat shock protein family (Hsp40) member C6)
- SIK1 (salt inducible kinase 1)
- STMN2 (stathmin 2)
- 1060P11.3
- KRT19 (keratin 19)
- IFITM2 (interferon induced transmembrane protein 2)
- USP6NL (USP6 N-terminal like)
- BIN1 (bridging integrator 1)
- ENPP4 (ectonucleotide pyrophosphatase/phosphodiesterase 4)
- PON3 (paraoxonase 3)
- SCARB2 (scavenger receptor class B member 2)
- DCLK1 (doublecortin like kinase 1)
- PLXNC1 (plexin C1)
- ZDHHC6 (zDHHC palmitoyltransferase 6)
- EIF5A (eukaryotic translation initiation factor 5A)
- AMPH (amphiphysin)
- MAPT (microtubule associated protein tau)
- MAP7 (microtubule associated protein 7)
- MBP (myelin basic protein)
- CELF2 (CUGBP Elav-like family member 2)
- PTGDS (prostaglandin D2 synthase)
- RTN1 (reticulon 1)
- TSPAN13 (tetraspanin 13)
- SELENOP (selenoprotein P)
- AZGP1 (alpha-2-glycoprotein 1, zinc-binding)
- BEX1 (brain expressed X-linked 1)
- PEG10 (paternally expressed 10)

Decreased expression (45):
ALDH1A2, ALOX5, CA12, CD200, CD24, CLEC5A, COCH, COL8A2, COXFA4L2, CRYBG1, CSRP2, DLD, DNAJC7, DPYD, EFEMP1, EGR2, F5, FLT1, FXYD2, GAL, HILPDA, HLA-DQA1, HLA-DQB1, IGFBP2, ITPR1,
KCNJ15, KRT15, KYNU, LEF1, MAL, MMP9, PODXL, RAB31, REG1A, RGCC, S100A12, SDC2, SLC16A7, SLC6A8, SPP1, TCN1, TGFBI, TMEM158, TRAPPC3, VAV3
